estriol
Homo sapiens, DSigDB

Evidence: expression signature from Connectivity Map microarrays

Down in HL60 cells (1):
IFIT1

Up in MCF7 cells (2):
EGR3, MYBL1

Down in PC3 cells (1):
APP
